CPC014 SKB 24H-geldanamycin-10.0
Homo sapiens, Enrichr library LINCS L1000 Chem Pert

Set type: genes differentially expressed after treatment with a drug or compound
Resource: https://clue.io/

Up-regulated or higher (54):
- RASGRF1 (Ras protein specific guanine nucleotide releasing factor 1)
- DENR (density regulated re-initiation and release factor)
- PPP1R17 (protein phosphatase 1 regulatory subunit 17)
- CBFA2T2 (CBFA2/RUNX1 partner transcriptional co-repressor 2)
- MCTP1 (multiple C2 and transmembrane domain containing 1)
- RPL39L (ribosomal protein L39 like)
- ASCL1 (achaete-scute family bHLH transcription factor 1)
- CENPC (centromere protein C)
- ARHGAP28 (Rho GTPase activating protein 28)
- C6orf62 (chromosome 6 open reading frame 62)
- TNPO2 (transportin 2)
- DPYSL4 (dihydropyrimidinase like 4)
- PIGF (phosphatidylinositol glycan anchor biosynthesis class F)
- MELK (maternal embryonic leucine zipper kinase)
- LDLR (low density lipoprotein receptor)
- PDPK1 (3-phosphoinositide dependent protein kinase 1)
- ANK1 (ankyrin 1)
- XBP1 (X-box binding protein 1)
- IGFBP1 (insulin like growth factor binding protein 1)
- ATOSB (atos homolog B)
- ATP6V1E1 (ATPase H+ transporting V1 subunit E1)
- FMR1 (fragile X messenger ribonucleoprotein 1)
- CLPP (caseinolytic mitochondrial matrix peptidase proteolytic subunit)
- C2orf72 (chromosome 2 open reading frame 72)
- KLHL26 (kelch like family member 26)
- CRYGC (crystallin gamma C)
- SFN (stratifin)
- DDIT4 (DNA damage inducible transcript 4)
- PSIP1 (PC4 and SRSF1 interacting protein 1)
- CRISP3 (cysteine rich secretory protein 3)
- ADAMTS8 (ADAM metallopeptidase with thrombospondin type 1 motif 8)
- TRAM2 (translocation associated membrane protein 2)
- BEX4 (brain expressed X-linked 4)
- CACTIN (cactin, spliceosome C complex subunit)
- HSPH1 (heat shock protein family H (Hsp110) member 1)
- GM2A (ganglioside GM2 activator)
- SHTN1 (shootin 1)
- CCNF (cyclin F)
- TCFL5 (transcription factor like 5)
- PLXNB2 (plexin B2)
- TGFB1 (transforming growth factor beta 1)
- NPEPL1 (aminopeptidase like 1)
- MYO1F (myosin IF)
- KIF17 (kinesin family member 17)
- ARHGEF2 (Rho/Rac guanine nucleotide exchange factor 2)
- HOXA11 (homeobox A11)
- PKLR (pyruvate kinase L/R)
- KDR (kinase insert domain receptor)
- REEP4 (receptor accessory protein 4)
- B3GNT3 (UDP-GlcNAc:betaGal beta-1,3-N-acetylglucosaminyltransferase 3)
- ZNF468 (zinc finger protein 468)
- RPA1 (replication protein A1)
- CRK (CRK proto-oncogene, adaptor protein)
- ABCE1 (ATP binding cassette subfamily E member 1)

Down-regulated or lower (50):
AAK1, ABI2, ACAA2, ADCY9, ADH5, ALG12, AMDHD2, APMAP, ASRGL1, ATP2B1, ATP6V0A2, ATP9A, BCLAF1, BTBD2, CADM4, CCDC144A, CDC14B, CDC45, CDK19, CHMP6, CPNE6, CTSE, CTTN, DRD2, DYNC2LI1,
EIF2B3, ENPP1, ETAA1, FOSL1, FOXG1, GLP2R, HDGFL3, HEMK1, HIP1R, HLA-DRA, NALF1, NOSIP, NPHS1, NPHS2, RAI14, RBM15B, RBM6, SLC5A6, TEAD3, TESK1, TRIM13, WASHC3, ZNF783, ZNHIT2, ZSCAN12
